Organism: Homo sapiens
Source: Enrichr library LINCS L1000 Chem Pert Consensus Sigs
Set type: genes differentially expressed after treatment with a drug or compound
Resource: https://maayanlab.cloud/sigcom-lincs/#/Download

Up-regulated or higher (247):
ACAT1, ADA, ADGRE5, ADO, AHNAK2, ALCAM, ALDH1A3, ALDH3A2, AMDHD2, ANPEP, ARHGAP22, ARL4C, ARMCX1, ATP6V1D, BHLHE40, BIK, BLNK, BMP2, CA12, CALB1, CAPG, CARHSP1, CAV1, CAV2, CAVIN3,
CCND1, CCR1, CCR2, CD36, CD52, CD9, CDC20, CDC25B, CDK4, CDKN3, CELSR1, CEP55, CHI3L1, CHRDL1, CKS2, CLEC10A, CLEC4A, CNIH3, CNPY3, CPA3, CPVL, CRIP1, CSTB, CTSB, CTSC,
CXCL1, CXCL12, CYP1B1, CYP51A1, DBI, DCBLD2, DCK, DHCR24, DHCR7, DOK5, DPYD, DPYSL2, DUSP3, DUSP5, DYRK3, EBP, EFHD2, EMP3, ENO2, ENOPH1, ERG28, EVI2A, FADS1, FADS2, FAR2,
FASN, FBXO11, FCER1A, FCN1, FDFT1, FDPS, FGL2, FHL1, FOSL1, FOXM1, FST, GALE, GALNT3, GALNT7, GATA6, GEM, GLIPR1, GNG11, GNPDA1, GPNMB, GREM1, HACD1, HAS2, HDAC9, HMGA1,
HMGA2, HMGCR, HMGCS1, HOXC6, HPCAL1, IDI1, IKBKE, IL13RA2, IL1RN, IL33, INHBA, INSIG1, JCHAIN, KCNJ15, LDLR, LGALS3, LIF, LIPG, LMO4, LPIN1, LPXN, LSS, LY96, LYZ, M6PR,
MAB21L2, MAF, MAFB, MAGEA12, MAGEA3, MAGEA6, MAPKAPK3, MCTP1, MDFIC, METRN, MGST3, MMP1, MMP3, MRPL15, MSMO1, MTCL1, NACC2, NEK2, NPC1, NPC2, NPY, NPY1R, NQO1, NRN1, NRP1,
NSDHL, NSMAF, PCOLCE2, PCP4, PCSK1, PCYT2, PFKP, PHLDA1, PHLDA2, PHYH, PITX1, PLA2G15, PLAT, PLAU, PLBD1, PLCB3, PLEKHJ1, PLK1, PLN, PNMA2, PNP, POSTN, PPP1R14B, PRUNE2, PTGES,
PTHLH, PTTG1, QDPR, RANBP1, RASA1, RDH11, RFC5, RRAGD, RRS1, RUBCNL, S100A10, S100A12, S100A14, S100A7, S100A8, S100A9, SATB2, SC5D, SCD, SCO2, SDCBP, SERPINE2, SERPINI1, SHISAL1, SLC20A1,
SLC25A1, SLC38A6, SLCO4C1, SMAGP, SMS, SMTN, SOX9, SPHK1, SQLE, SQSTM1, SREBF2, SRPX, ST3GAL5, STC1, STEAP1, STEAP1B, STUB1, SULT1C2, TGFBR2, THBD, TKT, TM4SF1, TMEM158, TMEM38B, TNC,
TNFAIP6, TPSAB1, TPSB2, TPST2, TRIB3, TSEN2, TSPAN4, UAP1L1, UBE2C, UGDH, UPP1, VAT1, VCAN, VEGFA, VEGFC, WSB2, XYLT1, YWHAH, ZCCHC14, ZEB2, ZMIZ1, ZNF318

Down-regulated or lower (250):
MSX1, MDK, HSPA1A, HOPX, PHLPP1, KDM6A, FBLN5, SERPINA3, FZD10, PRKD2, CD93, KRT23, ACTA2, RBP1, TSPYL5, ADGRG2, MT1E, DENND1B, RUNX3, TRIM22, MAGED1, MX1, ID2, SEC63, SOCS2,
FKBP4, ASS1, DLK1, SEZ6L2, FGF9, PROM1, GLRX, LAPTM5, COPB1, SESN1, SPRED2, PTCH1, MCL1, CPM, PCSK1N, IFI6, RGCC, HERPUD1, ZNF189, CHAC1, VWF, GADD45B, ABCG1, PER1, ALOX5AP,
P4HB, TXNIP, HOXD1, IFI27, DCN, TMEM204, ECI2, TMSB15A, BIRC3, PSAT1, MAOB, LAMP5, SERPINA5, MKNK2, SLC6A14, DNAJB4, RSBN1, ORC1, HBP1, SIK1, STAR, TXNRD1, HSPA5, COL4A2, ZNF331,
AQP1, KLF5, KLHDC10, DHX40, FNBP1L, TWIST1, ISLR, IGFBP2, GMPR, TSPYL2, CP, CTR9, MYH10, FILIP1L, DEPP1, ITM2C, MUC16, TCP1, TSPAN13, GADD45A, EDN3, CYTL1, ZFAND5, BST2, GTF2B,
CDKN1A, ARID5B, SCGB2A1, DNAJA1, SCUBE2, EMX2, JUNB, ASRGL1, SPARCL1, TIPARP, SOX17, GRAMD2B, MTUS1, GPX7, EIF5A, MT1F, IER5, ESR1, MGP, NEFH, COL3A1, SEC62, EEF1A2, GAREM1, MBNL2,
BEX3, DNTTIP2, COL2A1, CA2, SRGN, CTSD, GABARAPL1, NXF1, ZEB1, NFAT5, DEFB1, GMFG, RANBP9, BRD4, NXN, PON3, MT1M, BLCAP, PTP4A1, FAM107A, SLC38A2, SPOCK2, SCGB1D2, TMEM176B, DAPK1,
SERINC1, ID1, SGK1, CCND3, RRAS2, BEX1, CSNK1A1, HEY1, FXYD3, SLPI, SEC24A, SEC24B, OSR2, LRRC17, KLF9, NPTX2, TNFSF10, MRPL18, IFNGR1, PMAIP1, CDK7, PELI1, SLC30A1, DDX3Y, MLLT3,
SEC14L1, CTH, BEX4, PDGFC, TUBB2B, DST, NCOA3, GSTM3, FKBP5, TSC22D3, PEG3, ACSL5, CEACAM1, ADGRF5, DDIT4, INHBB, SLC2A10, NEDD9, TAB2, FAM169A, YTHDC1, HECA, ID3, SLC7A11, AZGP1,
TAX1BP1, HSPA4L, OXTR, BAG3, ZBTB16, HSPA6, GJA1, RGS2, TNFSF4, DHRS3, PAPSS2, USP47, LRRC1, ALOX15B, SFRP4, MED6, SCGB2A2, DLX5, HSPA8, NFKBIA, BTG3, ISG15, RYBP, STXBP6, SPRY1,
LY6E, DNAJB1, NCOA2, FOXO1, CEBPD, ABLIM1, CHIC2, HGD, NBPF10, KDM3A, RHOF, HSPH1, IP6K2, RGS10, IFIT1, PFKFB3, ATP1B1, SAT1, FCGBP, KAT6A, DDB2, NR4A2, THBS4, GCC2, EFNA1

Gene set: SRT-1720
